ADCY2
Homo sapiens, Harmonizome dataset CM4AI KOLF21J CRISPRi Gene Perturbation Atlas

adenylate cyclase 2 (brain). This gene encodes a member of the family of adenylate cyclases, which are membrane-associated enzymes that catalyze the formation of the secondary messenger cyclic adenosine monophosphate (cAMP). This enzyme is insensitive to Ca(2+)/calmodulin, and is stimulated by the G protein beta and gamma subunit complex. [provided by RefSeq, Jul 2008] (NCBI Entrez Gene Database, 108)

Set type: gene perturbation
Association: gene-gene perturbation associations by differential expression of gene A following perturbation of gene B
Measurement: gene expression by RNA-seq

Increased expression (239):
PLEKHG7, EPB42, ARHGAP36, OLIG1, SSTR3, OR51D1, SLC39A4, UBE2U, ADAMTSL5, F7, HCST, SLC25A41, SIRPB2, SPDYE4, SLC5A7, SCN2B, SPINK6, PCDHB6, PCDHB8, TM4SF1, PNMA5, UPB1, TM4SF20, MYBPC3, ARPP21,
TMEM217, UBA7, SGCA, FAM81B, WFDC11, ISLR2, ICAM4, CACNG3, NLRP11, POPDC2, ZNF396, STOML3, SPAG6, RTP3, C6orf58, NUDT18, SHE, COPZ2, LONRF3, FOXJ1, SPINK14, OXT, SLC37A2, ACOT12, HMX3,
CEACAM20, THSD8, SEPTIN14, UNC93A, MCHR1, ROPN1L, RAX2, MLN, PDF, APOBEC3F, TMPRSS6, WNT16, DEPP1, DNAI7, GK3, FAM240C, FAM237A, PRRT1B, LOC124903233, AKAIN1, H2BW2, NFILZ, MPIG6B, ALKAL1, CFAP119,
TSPAN1, F5, GATA6, CIROZ, SCN10A, C3orf80, GAST, CD48, IRF5, TUBA3D, CFAP99, PCDHA8, ZNF99, OR51B5, OR11A1, C1orf162, OR7D2, LRRN4CL, ASIC3, CAPN8, RGS22, EXOC3L4, RNF113B, PDE1B, DMBX1,
HAPLN2, SYCP2, KCTD4, SCGB1A1, DNAJB13, SLC13A1, EDN2, CSTA, ADGRD1, VAV1, AQP8, SPATA31E1, KCNK3, CCL25, GLYATL3, GPR50, SPRN, GBA3, PSG8, KLHL1, DUSP26, ITGBL1, MYF6, CTAGE9, KRT222,
CYP26B1, FBXO40, CHIT1, KCNV1, TPPP2, IL9R, CEL, LY96, TAT, MUC17, LMOD3, ANKRD61, NANOGNB, PRM1, SCNN1B, TPSB2, HUS1B, CYS1, C22orf42, TAPBPL, CD8B, PSORS1C1, ZPLD1, SDSL, NLRP14,
TEX35, ROM1, PPEF1, PXT1, OTP, NPY2R, RNF224, CCDC177, LRRC74B, CHAD, ASAH2, MMP3, ANXA1, NTSR2, ABHD1, OR13A1, PLGLB1, ECM1, CD177, LOXHD1, TYR, C5AR2, TBC1D28, POU4F1, ADCY4,
ZBTB1, PYDC1, TTYH2, FRMPD2, NTF4, BCL10, SMIM14, NUFIP1, ACIN1, PPP1R14B, TTC9B, PARP15, CLN8, SIAH3, PSMC3, DNAJC21, SLCO1A2, TMPRSS4, ATOH7, RTP1, LOC122539214, C9orf78, ARHGEF35, TFB2M, MTPAP,
HTATSF1, P2RY1, FAIM, KHDC4, SLC28A1, PRIMPOL, DORIP1, EIF2B3, OGFOD3, RALY, CERS4, PSME3, HSPA4, ADAMTS3, ACO2, PIBF1, ZMYM1, PPP1R3E, RNF130, CACNA2D3, ELK4, PLEKHF1, DAPK3, ADAMTS19, PHOSPHO2,
SLC35F3, SCN9A, SKP2, C11orf24, TARS1, RPS26, RAD52, MAPK12, H1-3, BORCS5, SMARCA4, NPIPB13, TRAPPC2B, CCT6B

Decreased expression (134):
SLC67A2 ATP8A2 LRCH4 CD300A MSC FCRL5 CA4 FABP12 KCNJ8 STOML1 HMG20B ATP1A4 SH3GL3 HRC HIGD1B KRTAP13-4 ACADL NLRP7 HYAL1 DCBLD1 TMEM176B C1orf202 CATSPERZ RELCH RIC3
POM121L2 PLCZ1 LY6H LEKR1 DNAL4 NHLRC4 HMCN2 SLFN12 ZNF285 IL11RA EQTN CTRL IGFL4 ITPKA DAND5 UTS2B PCDHGB2 ADCY2 WIF1 GLIPR1 IGFBP7 C19orf12 DGCR6 C9orf43 KLHL10
PCDHGA7 BAHCC1 BAIAP3 DAPL1 IL3RA MB CNP LRTM1 TRAF3IP2 MICALL2 PLCXD2 SNX17 TMEM150B TMT1B ARHGAP23 CDH2 PRDM11 PNMA6A DSC3 ZNF665 TUB IFT70A NOL4L CLCN3 PDE8B
PDP1 RASSF5 SHROOM1 TENT5C HEY1 COLQ HPSE NLRP2 NAT2 C1orf53 BCL7C RANGAP1 WDR12 KIF1A SLC66A3 WASHC2C LAMTOR1 MED11 MON2 TNC SLC7A5 HSF1 PDHX TXNRD2 SEC24D
HARS1 RBM19 KCTD16 LRRC28 CIART MCOLN1 SND1 ARSB WDR54 PRKACB PLEKHA7 ARTN WIPI1 FAHD1 MIEN1 VPS45 NDUFB8 RASGRP2 DTNBP1 SSH1 SIK3 TEP1 OCA2 BANK1 RABEPK
QSOX1 FGF11 PUS1 POLB TRIM11 RABGEF1 SLC39A13 FDX1 CCDC25
